Organism: Homo sapiens
Source: CM4AI KOLF21J CRISPRi Gene Perturbation Atlas, Harmonizome

Up-regulated genes (273):
MLANA, SLC25A34, ADAM20, UBFD1, ACSM5, MIP, ANKRD22, ZFP69B, MFAP5, NUP62, CAPZA2, C2CD2L, LPAR5, ILDR2, TMEM40, PRH2, CRYBB3, MTA3, ASIC1, MSMP, LCP1, MYEOV, GNB5, SYTL1, APOH,
CMPK2, LITAFD, MAG, CD8B, SPACA9, PRRT4, BMP8B, OVGP1, LRRC56, GJD2, FGF8, ZNF2, DHRS9, SPDEF, SNX31, GFM2, MSC, MZB1, SH2D7, SLC4A5, KLK9, MSANTD3, CCDC163, PGF, TMPRSS11F,
CIMAP2, MINAR2, NCCRP1, RGS8, EBNA1BP2, EBI3, HTR6, ANGPTL8, ZNF391, TTC3, PPP6C, C1QL3, FAM184A, GATA5, SMIM43, REEP2, OAS3, LECT2, KCNH4, WIPI1, CDHR5, QPCTL, CRB1, CYP2E1, OR4D1,
HAS1, ANKRD7, DEFB134, PRSS22, HIPK4, HS3ST6, RAMACL, BCL7B, C3orf80, OLIG2, HMGCLL1, MCRIP2, SHANK2, H3-5, OGN, FOXP3, THTPA, H4C12, DMP1, CD101, HYPK, ZNF7, DPEP2NB, NAT16, DIAPH2,
ASB12, PIK3C2B, SLC2A2, SMIM22, PLCB1, KATNAL2, AKR7L, C22orf42, MAPK1, IP6K3, RPA4, ANKRD61, ESRRG, SLC9C2, TRPM2, UFSP1, HAPLN2, CYSLTR1, LEKR1, HMGB4, PPDPFL, SYCP3, SPATA22, MUC16, SLC6A12,
LAPTM5, PRKAG1, PTGDS, ATP10B, DMC1, NDUFB9, MLIP, ANKEF1, POU3F1, ZNF547, GPR3, SELPLG, FAM9B, TMPPE, PTP4A1, PTGDR, FBXO40, SMCO1, MB, LMBRD2, TAS2R46, KAZALD1, DRP2, LTBP3, MTURN,
TEX11, C2orf78, TTC28, GUCY1B1, GAN, ATOH7, MRPL30, ADAM12, CPO, TMEM164, LDHD, GJA4, FAM216B, DKK1, APLN, PRSS33, DGKH, C3orf22, ADGRE3, TCEAL7, AQP4, KASH5, EDC3, APOA1, VCX,
DOK5, GYPB, OR1B1, PEX11A, CACNG3, C8orf74, IL1R2, KLHDC1, B3GNT3, KCNS2, ZDHHC20, PLK5, GRP, IER5L, KRTAP13-4, ZNF540, GPR179, PLPP4, TM4SF1, H2AC14, FAM156B, TMEM121, PHACTR3, TRAF3IP3, PDE6C,
CFP, COX7A1, DSCAML1, ABCB1, WNK4, DPPA3, TP63, OVCH2, ECM1, CFAP74, NPIPA7, MMP3, TMEM119, PUS7, PHF24, CXorf65, ERAP2, ANGPTL3, SCN10A, GCKR, MSX1, HMX1, KCNC4, SMIM17, RORC,
FSCN3, PCDHB6, BAHCC1, SPAG4, TM4SF20, OVOL2, GFRA3, SPDYE4, NMBR, DEFB107B, CYP27B1, CNDP1, ABCA13, ARHGEF38, LAMB3, ATAD3C, PCDHA11, PICK1, EBF2, TPPP2, TPH1, EZHIP, ASAH2, PAGE4, AJM1,
CXorf58, TMEM176A, ENTPD5, TUBB2B, NRN1, CSF1R, CATSPERZ, CDC42, IL2RB, FERMT3, SLC22A9, SRGN, CTSF, SNPH, KCNN4, ZNF423, BRINP2, TREH, KCNE4, CATSPERD, RNF138, VWA3A, KLK6

Silenced gene: COA8
